Silenced gene: COX6B2
Species: Homo sapiens
Database: CM4AI KOLF21J CRISPRi Gene Perturbation Atlas, Harmonizome

Up-regulated genes (227):
PNMA6F GPR62 AWAT2 LRRC23 UMODL1 CD101 PDILT PRSS41 RRAD MYO1A ADCY4 TRIM15 ATP4A BLK CGB7 H2AZ1 SMURF2 OPALIN C3orf22 IL19 CYP4A22 SNCA ARHGEF15 GBA3 UGT1A8
SLC4A1 OR7C1 ODAD1 FNDC11 CETN3 ABHD17C CLEC4C HLA-DPA1 WFDC9 TTC9B PARP3 UBR1 ARX ANGPTL6 CLRN1 STAB2 THBD DDIT3 PSME1 MDGA1 CST11 PSTPIP1 LGALS12 EFR3A WDR93
PAGE4 CCDC87 TOB2 KCNN4 SIDT1 TBCD CNGB1 POU3F3 SLC17A8 PCDHA3 MKRN2OS ZNF705G PGLYRP2 EMP1 FGR MOGAT3 UGT1A9 ZIC4 GJB3 ITGB2 FGF7 GOLGA6A CD1D PLAAT2 ZNF428
MAP3K3 TGM1 PRR22 PIWIL1 SLC38A6 ZC2HC1B TCEAL9 KIT COLEC10 RRP15 RGS9BP DKK1 MRPL54 SAMD15 SERPINB7 BCKDHB SLC38A3 NPIPA8 ALOX15B SLC22A11 KCNK6 NWD1 OTOGL CCDC27 PPP1R14C
PRM1 HMGN4 CCL25 SAMD11 TNP2 OR1M1 RHOJ GLYATL1B YIPF5 AGXT2 GATA2 CALR BICDL1 ADAMTS1 TMC2 MEMO1 KLF1 TBC1D21 GOLGA8N GALNT18 CIMAP1D MS4A13 NCR3LG1 EBI3 NUSAP1
LRRIQ4 AP3D1 DNAJC16 CCDC28B XPNPEP2 NDST4 SLC25A16 SPMIP1 CXCL2 SAP130 RNASE6 SPP2 SPATA46 POLR1E PCDHA2 KCNK1 CSNK2A2IP PROSER2 MYZAP MAB21L1 HELB GALNT1 SPINT3 MZB1 SLC38A4
ACKR2 DDX5 NUDT18 KISS1 TRIM29 DSPP MT1G CDH22 SMIM5 ZNF454 TEKTL1 RGS21 NPIPA3 FAM151A MAP1LC3B GSDMA TMPRSS7 TBC1D26 TNFSF15 TIPE2 VWA7 CDH6 NLRP9 TBX15 CFB
GATA1 TEX19 GOLGA6C LRRC4 COL1A2 PVRIG FOXO3 LECT2 TMEM215 PLA2G2F OR14A16 HAPLN2 PPP2R5C DOLPP1 SLC22A13 PARD6A CYP4B1 OR51M1 GLP2R ANKK1 SLC6A13 OR1C1 CRHR1 RABAC1 C9orf50
PNPLA6 ZBED6 VSIG10L2 CCNL1 MSX2 ZIM3 SPACA1 ZNF227 PXDNL RPL24 SLC25A45 SCGB1A1 CEMP1 SCN10A MRGPRX3 ADRB1 CLIC3 C5orf52 APLN KCNT1 FAM177B SPACA5 ASCL4 CCDC178 TRMT11
TMEM88 TNFRSF6B
